Organism: Homo sapiens
Source: Harmonizome dataset NIBR DRUG-seq U2OS MoA Box Gene Expression Profiles
Set type: drug perturbation
Association: gene-drug perturbation associations by differential expression of gene following drug perturbation
Measurement: gene expression by RNA-seq

Increased expression (2):
ANXA2 PPDPF

Decreased expression (1):
JPT1

Set: DC-39-CT52_10uM
Dose=10uM (Novartis)
